# methotrexate

Organism: Homo sapiens
Source: DSigDB
Evidence: expression signature from Connectivity Map microarrays

Down in HL60 cells (11):
ASPM, CCNB1, CDC20, CENPA, CENPE, CENPF, DLGAP5, HMMR, PLK1, SLC35F6, TOP2A

Down in MCF7 cells (52):
DLGAP5 CDC20 AURKA SNORD10 PLK1 NCALD CDCA8 CCNB1 KIF2C CENPF LRIF1 NDC80 CKS2 UBE2C SNORA48 ASPM CDC25C ZNF165 CCNF PSRC1 LDLR KIF20A TACC3 EIF4A1 CCNA2
GTSE1 HMMR BUB1 GPSM2 KIF23 H1-0 CENPA KIF14 PPP1R10 MKI67 AMD1 H1-3 KIF11 SNORA67 UBE2S CENPE DEPDC1 KIF18A TOP2A BORA NUP98 SLC35F6 TXNIP TPX2 TROAP
CDCA3 PIMREG

Up in MCF7 cells (18):
- MIR612 (microRNA 612)
- GADD45A (growth arrest and DNA damage inducible alpha)
- SESN1 (sestrin 1)
- EED (embryonic ectoderm development)
- EGR1 (early growth response 1)
- BTG2 (BTG anti-proliferation factor 2)
- PHLDA1 (pleckstrin homology like domain family A member 1)
- DDIT4 (DNA damage inducible transcript 4)
- NEAT1 (nuclear paraspeckle assembly transcript 1)
- MED6 (mediator complex subunit 6)
- FAS (Fas cell surface death receptor)
- GPR87 (G protein-coupled receptor 87)
- MAFF (MAF bZIP transcription factor F)
- GDF15 (growth differentiation factor 15)
- AREG (amphiregulin)
- ZNF451 (zinc finger protein 451)
- MDM2 (MDM2 proto-oncogene)
- AGGF1 (angiogenic factor with G-patch and FHA domains 1)

Down in PC3 cells (33):
- RACGAP1 (Rac GTPase activating protein 1)
- TXNIP (thioredoxin interacting protein)
- PRNP (prion protein (Kanno blood group))
- PRKAR1A (protein kinase cAMP-dependent type I regulatory subunit alpha)
- CAV2 (caveolin 2)
- NR2F2 (nuclear receptor subfamily 2 group F member 2)
- H3-3A (H3.3 histone A)
- ACTL6A (actin like 6A)
- SKIC3 (SKI3 subunit of superkiller complex)
- KPNA2 (karyopherin subunit alpha 2)
- SNAP23 (synaptosome associated protein 23)
- LYPLA1 (lysophospholipase 1)
- KLHL20 (kelch like family member 20)
- ERBIN (erbb2 interacting protein)
- SEC22B (SEC22 homolog B, vesicle trafficking protein)
- MAD2L1 (mitotic arrest deficient 2 like 1)
- CHMP5 (charged multivesicular body protein 5)
- SAT1 (spermidine/spermine N1-acetyltransferase 1)
- KTN1 (kinectin 1)
- H3P6 (H3 histone pseudogene 6)
- PLAGL1 (PLAG1 like zinc finger 1)
- ABCE1 (ATP binding cassette subfamily E member 1)
- H3-3B (H3.3 histone B)
- SNAPC1 (small nuclear RNA activating complex polypeptide 1)
- LSM5 (LSM5 homolog, U6 small nuclear RNA and mRNA degradation associated)
- SHCBP1 (SHC binding and spindle associated 1)
- RAD21 (RAD21 cohesin complex component)
- PTP4A1 (protein tyrosine phosphatase 4A1)
- RLIG1 (RNA 5'-phosphate and 3'-OH ligase 1)
- DPYD (dihydropyrimidine dehydrogenase)
- CCNE2 (cyclin E2)
- CRIM1 (cysteine rich transmembrane BMP regulator 1)
- ATP2B1 (ATPase plasma membrane Ca2+ transporting 1)
